Organism: Homo sapiens
Source: Enrichr library L1000 Kinase and GPCR Perturbations
Set type: genes differentially expressed after knockdown, knockout, mutation or overexpression of the named gene
Resource: https://clue.io/

Up-regulated or higher (300):
ST20 FUT6 OR3A2 MBTD1 TRPV5 PAPOLB ZSCAN12 NPVF KIAA0319 HCN4 USP29 H2BC13 LOC100507009 VEZT CDK3 XCR1 DGKQ ZNF362 PRSS50 BCL2L14 CFAP74 DNAI1 SLC35F5 TRPC4AP DTX3
MYH15 RNF32 MAP2K7 CLCN2 SCN11A CRLF2 PDE1C SMO CCDC28B GFM1 RTCA GCK SLC35H1 NRG2 FAM135A OR7A17 HCRTR2 LOC51145 GRM6 FBXO4 CHRNB3 UBC VWA7 AGRP ATP8B3
EXTL1 SLC4A10 CLCN5 ZNF236 SYCE1L PDE6B ZNF335 ROM1 TBX4 HEMK1 MTNAP1 NSUN7 RPL12 GNAT2 CCT8L2 TFDP2 LAMA1 ADAM29 IFNA2 PHF14 KLHL35 TAS2R16 SPATA31F2P NF1 PTMS
KIR3DX1 RPL17 ANKMY1 LOC92249 MAPK11 KRT33A ARSB GLRA2 NOS1 RAVER2 LGALS14 TAS2R8 OPRM1 HCG4B ROBO4 CEP41 H2AP SP4 GRM8 TRGV5 SYT2 HTR1A NFX1 FZD9 PURG
KRTAP5-9 CDH9 LIMD1 KRT38 NUDT7 KCNMB3 VENTXP1 RPL24 OR10H2 ELOA2 OR11A1 GPLD1 PCDHGA8 OR1G1 H4C1 MAGEB4 SCAND2P CRYBB3 LDHAL6B CBX8 TRMT2B OR2B2 LIMK2 GTPBP1 B4GALNT1
HR44 MAML3 TAS2R3 TAAR5 DCTN1 GNRHR CNTNAP3B USP48 TUBGCP2 SARDH TEX12 MAP2K5 GPR157 GSTT4 SYT12 VAC14 DMC1 SLC9A7 MSH3 ANO2 IMPG1 RRH ARFGEF2 ASB4 CCDC144A
NEUROG3 HAAO LOC100506935 NR2C1 NIPSNAP3B CTAGE1 CYLC2 PCDHA9 BAIAP2L2 RORC PRAMEF10 LINC02249 ANGPT4 ATXN3L RPS7 SCN10A RARB LOC100130331 ZNF440 FRMD8 ELP6 PAX3 LINC00474 ST3GAL4 CABP2
DRICH1 CST8 PHC3 GK2 PRO2964 GALT SSTR2 LPAR4 THOC5 MECR HS3ST3B1 SENP2 KEAP1 FLJ20712 KCNC2 MLNR CNTN2 E2F4 MLLT10 IL12B ZNF550 ADAMTSL4 OR2F2 COMMD4 CORO7
ACTL6B GAPDH DCLK2 CTC1 COX5A GPR173 PKD1L1-AS1 B9D1 ZNF80 SPO11 PDPR H4C7 APBA1 GEMIN7 RXRB HIVEP3 ZKSCAN8 PSEN2 TBC1D2B GID4 L3MBTL1 TUBA1B RPS16 RLBP1 ADAM18
RPL35A KCTD17 ZIC4 N4BP2L1 PMS2P2 PPIA DNAI2 LOC100505960 HFE NDUFAF5 PTGIR FBXO22 LCOR RAB40AL COX10 CRYGC TSBP1 UBXN1 DNAH9 ATP6V0A2 GOLGA6A ABCD2 LOC441601 HAUS5 PCDHB8
SCNN1D DIAPH2-AS1 MYO7B FLCN ESRRB E2F1 AGAP2 SEMA6C MED14 RCVRN SNX13 MPL MINK1 TUBA8 SAMD4B PPBPP2 ATP2B3 CIB2 TNNI3K HNF4A TMEM212 RAX ANGEL1 IFNA1 CYLC1
OR12D3 PNLIPRP2 RIF1 MC2R OR1E1 HRH4 SRY SLC8A1 TEP1 GAS8-AS1 AANAT PRO2012 SCN1B PKDREJ PDE6C DOT1L ATXN2L UBQLN3 TAS2R13 MAP3K6 BTG4 RFX3 CCDC9 RALY HSD17B14

Down-regulated or lower (300):
ACOXL, ADRA1A, ADRA1D, AKAP8, AKIRIN2-AS1, ALKBH4, ALPG, ALX3, AMELX, AMELY, ANKS1B, ANP32CP, AOC2, APC, ARFIP1, ARHGAP19, ARK2N, ARMC8, ARMCX4, ARMH3, ASCC3, ATF5, ATP1B4, ATP5MC2, ATP9B,
BARX2, BCAN, BICD2, C13ORF41, C22orf46P, C8A, CA5A, CAMK2A, CARD14, CASR, CCAR2, CCDC57, CCNK, CCZ1, CD300C, CD84, CDC40, CDC5L, CDH20, CDH8, CDK13, CDKN2A-AS1, CEACAM3, CEMP1, CEPT1,
CHRNB4, CNDP2, CNGB1, CPLANE2, CPN2, CRCP, CSNK1G1, CTNNA3, CYP19A1, CYP2A7P1, CYP2C9, CYP2U1, CYSLTR1, DCAF13, DCHS2, DENND4B, DHX34, DIO3, DLGAP2, DMWD, DNAJC2, DNAJC28, DUX1, DYNC1LI2, DYRK1A,
EDRF1, EFNA2, EIF1, ELAC1, ELP3, EMC2, ERCC3, FAF2, FAM120A, FAM120C, FCGR2C, FEM1B, FOXN1, FTH1P5, GABRG3, GAN, GATB, GCC1, GFRA2, GJB1, GNAI3, GNAO1, GNAT1, GP6, GPR63,
GRID2, GRIN2B, GTF2A1, GUCA2B, HABP4, HERC3, HES2, HHLA2, HIF1AN, HNF4G, HNRNPU, HOXA6, HOXD9, HS6ST1, HSDL2, HTR7P1, HYDIN, IFNA10, IFNA6, IL17A, IL21, INSL6, IPPK, IRS4, KCNA6,
KCNAB3, KCNQ4, KCTD2, KCTD5, KIF25-AS1, LBX1, LFNG, LILRB3, LIMK1, LOC100127886, LOC57399, LRAT, LRIT1, LRRC40, LRRC41, LRRC75B, LRRN2, LUZP2, LZTS1, MAP3K10, MEP1B, MFAP3, MIIP, MIP, MIR622,
MKRN3, MORC3, MPPED1, MROH9, MRPS18C, MTF1, MTMR1, MTMR7, MTOR, MUSK, MYF6, NAG18, NCR1, NECTIN1, NIF3L1, NIN, NPAS3, NPM1, NRF1, NSD3, NUS1P3, OCLM, OCM2, OGG1, OR10H3,
OR1F2P, P2RX6, PADI4, PANK3, PAX2, PAX8, PBOV1, PCDHB1, PCDHB17P, PCDHGA11, PDPK1, PEX26, PFKFB4, PLAA, PLAAT2, PLEKHH3, PLOD3, PMCHL1, POLDIP3, POLE, POU3F3, PPARA, PPARD, PPEF2, PPIL6,
PPP2CB, PPP4R2, PRAMEF12, PRKAA2, PRKAB2, PRKG2, PRKN, PTGER3, PTH, PTPN4, PTTG2, PURA, QPCTL, QRICH1, RAB14, RAB28, RAB3D, RABEP1, RARS2, RBM25, RERE, RO60, RPL22, RPL3, RPS25,
RPS28, RPS3A, RSPH6A, RXRA, SART3, SCRIB, SEL1L, SERBP1, SERPINA4, SHISAL1, SIGLEC7, SKP1, SLC25A42, SLC35F6, SLC5A4, SLC66A3, SMAD4, SMAD5-AS1, SNIP1, SNTB2, SOX1, SPACA1, SPDEF, SSTR3, STEAP4,
TAB2, TAS2R4, TBL1Y, TCP10L3, TDRD3, TEX11, THAP11, THAP3, TIGD6, TLR4, TMEM186, TMUB2, TNK1, TNPO3, TP53AIP1, TRBV10-2, TRIM15, TRIM48, TRMT61A, TRPC7, TSSK2, TTC21B, TTC22, UBAP1, UNC93A,
USP33, UTS2, VHL, VPS53, WDR4, YTHDC1, YY1, ZBTB17, ZBTB40, ZNF132, ZNF197, ZNF205-AS1, ZNF221, ZNF227, ZNF235, ZNF324B, ZNF407, ZNF41, ZNF484, ZNF528, ZNF549, ZNF682, ZNF749, ZNF771, ZSCAN32

Set: TYK2 knockdown 96h PC3
